Silenced gene: TUBB6
Species: Homo sapiens
Database: CM4AI KOLF21J CRISPRi Gene Perturbation Atlas, Harmonizome

Up-regulated genes (260):
EIF3K, LRRC3, TMEM184A, KLK12, C1QTNF9, PLAAT4, MTFP1, HPS3, TLR6, SERPINB8, GABRB1, OLIG2, PPP2R2D, ZNF527, FAM237A, PLA1A, ENPP6, C10orf90, TAS2R1, IL12A, GTF2H2, SULT1E1, AJM1, PANO1, CLEC2A,
LY6S, PLA2G4E, CASP4, PARP1, OR3A1, GCGR, TBC1D28, CCN6, LAMP3, STH, ASPA, ZNF366, RTL9, FKBP1C, PMCH, KRT15, WFDC5, THEM5, MLC1, ABHD14A, CSTPP1, H4C14, TRPC7, BEX3, PTPN20,
TMEM31, NR1H4, APOH, NLRP12, SSTR5, RPL12, AZIN2, GNA15, GLOD5, PCDHB5, ENPP7, CLEC3A, ETV3L, ATOH7, CHID1, ANTXRL, CPA1, GPR149, C8orf48, ASB17, KCNS2, PCDHGB2, PCDHA3, SVOP, SMG9,
CTNNAL1, OIT3, MLLT6, CKMT1A, SIX2, LYL1, IHO1, NKX2-6, CLCF1, QPRT, SERP1, FSHR, RAG2, FERMT3, GIT1, PYHIN1, SPEF1, CXXC1, CCT6A, UQCRC1, HEPN1, NMU, IL17B, IZUMO1, TBC1D22A,
CYP26B1, CARHSP1, CERKL, EDN1, CELF6, ICAM2, NTRK1, LMOD3, AP3M2, PDE7B, GRP, TBX21, ZMYM3, TIMM22, FGFBP2, NACA, DNAAF6, SELPLG, FEN1, VWA3A, WNT4, PENK, POLR3A, TP53INP2, DMRTB1,
SMIM40, ZNF831, SULT1C3, GRK6, IL17RE, PCDHGA3, UCP3, RNF138, LRRC15, EED, CFB, LRRC46, ZACN, DDTL, MOK, ZNF460, ZNF563, PSMB2, CCNI2, SLC17A3, GRPEL1, ISL2, MCM7, SLA, NDST4,
DHX35, PSCA, SYTL4, KCNK9, C1GALT1C1L, GYS2, OR2B6, OAS1, GPR50, PNPLA2, PIGO, PLA2G2C, GOLT1B, DTHD1, SRGN, RPL18A, GDF10, GPR35, PCDHA10, ABHD1, SORD, DKC1, PRPH, SIGLEC7, TMPRSS13,
SPRR2E, CEP162, NUTF2, CXCL13, STRC, TAS2R19, TGFBR3, GRHPR, FTL, MTHFD2, NEUROD1, C11orf91, CBLN3, PLA2G12B, VWA3B, KLHL41, TRPV5, LY6G6C, F7, RAB11B, CACNG1, SLC36A3, RPL39L, TRPM5, TEX54,
PCDHGA4, CYP27B1, SSNA1, CEACAM21, DNAJC4, ASGR2, RAX, BRI3, ZNF215, ALLC, CATSPERZ, EPCIP, RASSF10, RER1, CLRN3, SPMAP2L, TMEM231, RAB44, BAHCC1, H4C15, GASK1B, SLC52A1, ANXA9, KIAA1549L, BIRC7,
ANKHD1, TMEM141, MRLN, NR1I3, TBC1D3L, PDYN, PCDHA11, GDA, CLCA4, ARHGDIB, DRC5, FOXG1, RP1L1, IGFL2, EIF4A1, RAB7B, OR56B4, LPO, TREX2, CTNNBL1, GARIN4, OCIAD2, GET4, METTL21A, UCP1,
SKOR2, FTH1, IFT57, ANKMY2, KPNA7, C18orf63, HMGN5, CTXND1, CACNA1S, ITGAL
